Gene set: GSE165071,GSE165072 1 V 0 DEXAMETHASONE MOUSE
Species: Mus musculus
Database: Enrichr library RummaGEO DrugPerturbations 2025
Study: GSE165071, GSE165072
Set type: genes differentially expressed after treatment with a drug or compound
Resource: https://rummageo.com/

Up-regulated or higher (906):
Abhd4, Acads, Acat1, Ache, Acin1, Acta1, Actn2, Actn3, Actr8, Adam11, Adam12, Adamts12, Adamts20, Adamts1, Adamts5, Adk, Adm, Adprhl1, Aff4, Aga, Ago2, Aimp2, Ak1, Ak3, Akap11, Akap13,
Aldh5a1, Alkbh7, Alpk3, Amigo1, Ankrd2, Ankrd28, Ankrd34a, Anln, Anxa11, Anxa3, Anxa7, Ap1g2, Ap3m1, Ap4e1, Ap5m1, Apc, Apex1, App, Appl1, Arf4, Arhgap11a, Arhgef3, Arhgef40, Arhgef5, Arhgef6,
As3mt, Asah2, Asb18, Asb8, Aspm, Atf7ip, Atg14, Atg4a, Atl2, Atp1b1, Atp1b2, Atp2b3, Atp5me, Atp6v0e2, Aurkb, Azin1, B3galt5, B4galnt3, Bak1, Baz1a, Baz2a, Baz2b, Bcar3, Bcl2l13, Bcl2l2,
Bco1, Bcorl1, Bex2, Bgn, Bhlha15, Bmp2, Bmpr1a, Bnip3l, Btd, Bub1, Bub1b, C1galt1, Ca11, Cacna1a, Cacna1s, Cacna2d1, Calhm5, Camk2b, Camk2g, Capn2, Capn6, Capn7, Card6, Casq2, Casz1,
Cbr1, Cbr3, Ccdc186, Ccdc25, Ccdc28b, Ccdc6, Ccdc66, Ccdc69, Ccdc8, Ccdc85a, Ccna2, Ccnb1, Ccnb2, Ccne1, Ccser2, Cd24a, Cd55, Cdadc1, Cdc20, Cdc25c, Cdc42bpa, Cdc42se1, Cdc50b, Cdca2, Cdca3,
Cdh24, Cdh9, Cdhr1, Cdhr5, Cdkn2c, Cdkn3, Cds1, Cela1, Celsr3, Cenpa, Cenpe, Cep350, Cep55, Cers4, Cfap52, Cfap99, Cfl2, Cflar, Cgref1, Cgrrf1, Chchd1, Chd8, Chrm2, Chrne, Cimip3,
Ckap2l, Clcn1, Cldn2, Clec1b, Clstn1, Cltb, Clu, Cmtm5, Cmtm7, Cnih1, Cntfr, Cntnap4, Cobll1, Col10a1, Col1a2, Col9a1, Colq, Comtd1, Cpap, Cped1, Crabp2, Cracdl, Creb5, Crhr2, Crmp1,
Crppa, Crtam, Cryl1, Crym, Csnk1g3, Csrp3, Ctnna3, Cul1, Cul4a, Cul9, Cyba, Cyp27a1, Daam1, Dab1, Dad1, Dag1, Dcaf11, Dcaf5, Dcp1a, Ddhd1, Ddit4l, Dennd6a, Depdc1a, Depdc1b, Deptor,
Dgka, Dgkk, Dhdh, Dhrs1, Dhrs7c, Dhx32, Dipk1b, Disc1, Dlg5, Dlgap5, Dlst, Dlx1, Dlx2, Dnah1, Dnaja4, Dnajc21, Dnajc9, Dner, Dnm1, Dnmt3a, Doc2b, Dock5, Dok5, Dpep1, Dph3,
Dpysl2, Dspp, Dusp18, Dyrk1b, Dysf, E2f7, Eaf1, Ebpl, Ecd, Edn3, Eef1akmt1, Efemp1, Efs, Egf, Ehd4, Ell2, Elp3, Emc9, Eml2, En1, Eno3, Enpep, Epcip, Epha10, Epn1,
Epn2, Eps8l1, Erbin, Erc2, Ercc6, Erfe, Esco2, Espl1, Exoc3l, Exoc5, Extl3, F11r, F2rl1, Fam120c, Fam13a, Fam149b, Fam168a, Fam181b, Fancd2, Fbn2, Fbxl16, Fbxo16, Fbxo27, Fbxo34, Fech,
Fem1c, Fer1l6, Fermt2, Fgf13, Fggy, Fhod3, Fignl2, Fitm1, Flnc, Fndc5, Fndc7, Fos, Frmd3, Frzb, Fuca2, Fxr1, Fxyd1, Fxyd6, Fzd3, Fzd6, Fzd7, Gadd45g, Galns, Galnt1, Galnt15,
Gan, Gapdh, Gas2l3, Gch1, Ggt7, Gipc3, Gja3, Glrx, Glt8d1, Glud1, Gmfb, Gmpr, Gng11, Gng2, Gngt1, Gnl3, Gnpnat1, Gnrh1, Golga3, Golga7b, Gpc4, Gpr137c, Gprin2, Gpx7, Gramd1b,
Gsdmd, Gtf2i, Gucd1, Gys1, H1f4, H3c13, H6pd, Hacl1, Hapstr2, Haus4, Hdac11, Hebp1, Herpud2, Hhatl, Hic1, Hif1an, Hipk4, Hivep1, Hivep2, Hivep3, Hmbox1, Hmmr, Hnrnpc, Cpd, Homez,
Hook3, Hoxa11, Hoxc11, Hoxc12, Hsd17b10, Hsf4, Hsp90aa1, Htr2b, Hycc1, Icam4, Igdcc4, Il12a, Ilk, Insr, Ints6, Ints9, Ipo4, Iqsec2, Irf9, Irs1, Irx3, Irx5, Isl1, Isl2, Isyna1,
Itfg2, Itga2b, Itga4, Itgb1bp2, Itih3, Itih4, Jak1, Jarid2, Jph1, Jph4, Jsrp1, Kars1, Kat6b, Kbtbd13, Kcna7, Kcnb1, Kcnb2, Kcnc3, Kcnc4, Kcnj11, Kcnj2, Kcnma1, Kcnq4, Kctd7, Kctd8,
Kctd9, Kdm5b, Kdm5c, Khnyn, KIAA0930, KIAA1614, Kif13b, Kif18b, Kif1b, Kif23, KIF4A, Klf12, Klf4, Klhl22, Klhl29, Klhl31, Klhl9, Knl1, Knstrn, Kpna3, Kpna4, Kpna6, Ktn1, Lacc1, Lad1,
Lars2, Lats2, Lcor, Ldb3, Ldhd, Lgals3, Lgi4, Lgr4, Lingo3, Lmcd1, Lmnb1, Lmod1, Lonrf2, Lpl, Lrba, Lrp10, Lrrc14b, Lrrc39, Lrrc8e, Lrtm1, Lurap1, Ly6g6d, Lynx1, Lyplal1, Lzts1,
Macroh2a2, Mafb, Maged2, Magee2, Bap1, Magt1, Mansc1, Map1a, Map2, Map2k1, Map3k20, Map4, Map7d3, Mapk12, Mapk13, Mapk1ip1l, Mapk8, Mapkapk2, Mars2, Matr3, Mb21d2, Mcl1, Mdga1, Mdk, Mdp1,
Medag, Mef2c, Mettl17, Mettl3, Mettl6, Mga, Mgat5b, Micu2, Midn, Mief2, Miga1, Mis18bp1, Mki67, Mlkl, Mmrn2, Mn1, Morc4, Mphosph8, Mpp3, Mppe1, Mpped2, Mrgprf, Mrpl52, Mrpl57, Msrb2,
Mss51, Mtmr6, Mtmr9, Muc3a, Mustn1, Mybpc2, Myh1, Myh13, Myh2, Myh8, Myl1, Mylk4, Mylpf, Myo18a, Myo9a, Myoz3, Mypn, Myrf, N4bp2, Naa30, Naaladl2, Nalf2, Nap1l2, Napa, Nbeal1,
Ncapg, Nckap1, Ncoa4, Ndst2, Nedd4, Nedd8, Nefl, Nefm, Neil3, Nek2, Nek4, Neo1, Neurl2, Nfatc1, Nfia, Nfkbid, Ngdn, Nhlrc1, Ninl, Nisch, Noct, Nol6, Nop9, Nr1h3, Nr4a3,
Nsd1, Nsg1, Nt5dc2, Nudt13, Nuf2, Numbl, Nup210, Oat, Ogdhl, Opn4, Osbpl10, Osgep, Oxa1l, Oxct1, Oxsr1, Pabpc5, Pabpn1, Pacsin3, Pak5, Palmd, Parg, Parp2, Patz1, Pbk, Pbrm1,
Pbxip1, Pcdh11x, Pcdhb14, Pcdhb2, Pcdhga4, Pcgf3, Pclaf, Pde12, Pdhb, Pdk3, Pdlim3, Pdpk1, Peli2, Pelo, Pgm1, Phf7, Phkb, Phkg1, Phtf2, Pik3c2b, Pimreg, Pinx1, Pip4p1, Pak1, Pla2g6,
Plaat1, Plac1, Plau, Plcd1, Plce1, Plcl1, Plec, Plekho1, Plxna4, Pm20d1, Pmepa1, Pmf1, Podxl2, Pole4, Polr2m, Polr3a, Ppif, Ppm1j, Ppp1r3d, Ppp1r3e, Ppp1r9a, Ppp2r2a, Ppp2r3a, Ppp3cb, Prc1,
Prcp, Prdx2, Prkcd, Prkcq, Prkd1, Prmt5, Prob1, Prorp, Prpf19, Prr15, Prr5l, Prrg4, Prune1, Psmb5, Psmc6, Psmd6, Psme1, Psme2, Tep1, Ptk2b, Ptprs, Pxk, Qki, R3hcc1, Rab13,
Rab15, Rab2b, Rab30, Rab9b, Rabggta, Rap1gap, Rasef, Raver2, Rbm15, Rbm47, Rcbtb1, Rcsd1, Rassf4, Ripk3, Ripor2, Rnd3, Rnf130, Rnf31, Rpp14, Rprm, Rps24, Rras, Rsad2, Rtl1, Rtn4,
Rtp1, Rtp3, Rtraf, S1pr5, Sack1d, Sack1f, Sacs, Sall2, Samd4, Samd5, Samd8, Sap30, Saysd1, Sbk2, Scn1b, Scn3a, Scn3b, Sdr39u1, Sec24c, Selenok, Selenow, Sema3g, Sema4a, Septin2, Setd5,
Setd7, Setdb2, Aig1, Sfmbt1, Sgcd, Sgcg, Sh2b1, Sh3bp1, Sh3bp5, Shc1, Shc4, Shisa2, Shisa4, Shisal1, Shld2, Shroom1, Sigirr, Slc12a6, Slc16a3, Slc30a3, Slc35f4, Slc37a2, Slc39a12, Slc39a2, Slc4a5,
Rft1, Slc5a7, Slc7a8, Slc9d1, Slco2a1, Slmap, Smc4, Smg7, Smim20, Sms, Snx10, Snx27, Sobp, Socs4, Sod3, Sorcs2, Sorl1, Sox6, Spart, Spcs1, Spns2, Spon1, Spryd4, Spryd7, Spsb4,
Sptb, Spty2d1, Sqor, Srgap1, Ssx2ip, St3gal1, St6galnac4, Stab1, Stat6, Stc1, Stil, Stimate, Stmn4, Ston2, Stox2, Styx, Styxl2, Sult4a1, Supt16, Synm, Synpo, Synpo2, Synpo2l, Sypl2, Syt14,
Syt5, Tab1, Taok1, Tasor, Tatdn2, Tbc1d1, Tbc1d10b, Tbc1d9, Tbl1xr1, Tbx15, Tbx3, Tcea3, Tead1, Tead4, Tgfb1i1, Thbd, Thtpa, Timm29, Tinf2, Tk1, Tkt, Tlcd2, Tlcd5, Tm9sf1, Tmed9,
Tmem108, Tmem184a, Tmem223, Tmem245, Tmem253, Tmem260, Tmem35a, Tmem38a, Tmem62, Tmem65, Tmod4, Tmtc1, Tnfrsf13b, Tnnc1, Tnnc2, Tnni2, Tnnt3, Tnr, Top2a, Tor1aip2, Tox4, TP53BP2, Tpi1, Tpm1, Tpx2,
Traf3ip2, Trim13, Trim35, Trim71, Trip12, Trit1, Troap, Trpc3, Tsc22d1, Tspan8, Ttk, Ttc38, Ttc5, Ttn, Txlnb, Txndc16, Tysnd1, Ubash3b, Ube3a, Uchl1, Ufsp1, Ulbp1, Uqcc5, Urgcp, Usp11,
Usp13, Usp47, Usp53, Usp9x, Vamp5, Vash1, Vcl, Vdac2, Vipr1, Vma21, Vps13a, Vps26c, Vstm4, Vwa3b, Wapl, Wasf3, Wdfy2, Wdfy3, Wdhd1, Wdr1, Wdr26, Wfdc1, Wfdc2, Wfikkn2, Wnk1,
Wnt5a, Xirp2, Xkr6, Xpo4, Xylt1, Yap1, Yipf7, Ywhag, Ywhah, Zbtb20, Zcchc24, Zdhhc9, Zfhx2, Zfhx3, Zfp219, Zfp280d, Zfp385c, Zfp503, Zfp518b, Zfp532, Zfp608, Zfp710, Zfp770, Zhx1, Zhx2,
Zmiz1, Zmym2, ZNF35, ZNF395, Zswim8

Down-regulated or lower (636):
Abca5, Rab11fip5, Ap1m1, Nnmt, Ugcg, Lratd1, Ncf4, Pan2, Mok, Pigb, Nln, Rmdn3, Otud6b, Dync2h1, Aspa, Dnhd1, Arhgdia, Arhgef28, Nsmaf, Tmem209, Mrpl58, Inhbb, Prxl2b, Slc5a3, Megf6,
Arap2, Ccnc, Plscr4, Mbp, Coasy, Stx3, Cpne3, Pdzrn3, Abhd14b, Armc9, Htra2, Ccdc157, Pofut2, Elof1, Utp18, Recql, Pip4p2, Rngtt, Sirt5, Med22, Dstn, Tgfbr2, Nudt18, Rhbdf2, Crebzf,
Unc79, Hgs, Tzmp1, Kat2a, Snrnp70, Abcb1b, Ormdl1, Dync2i2, Rybp, Myo5a, Tctn2, Brd3os, Litaf, Ripk1, Cdc42bpg, Ndfip2, Cdk19, Clasp2, Avpr1a, Adamts15, Bscl2, Gmds, Dip2a, Asap1, Tmx1,
Trmt10b, Ak5, Tgif1, Irx2, Ggh, Pou4f1, Azin2, Frk, Prkar2b, Slc17a5, Slc11a2, Becn1, Phf6, Rpa3, Tbc1d10c, Mks1, Asf1b, ZNF221, Fam151b, Frmd8, Grik3, Lcorl, Hpgd, Igf2bp3, Aurkaip1,
Phf20, Pcdhga11, Radil, Soat1, Gps2, Ptger4, Ercc6l2, Rgl3, Gria3, Mlh3, Dock8, Gata4, Mlxipl, Os9, Best1, Renbp, Phtf1, Tmem231, Cfap410, Rexo2, Slc38a12, Cnpy3, Chrng, Ppp4r1, Fhad1,
Map6, Vstm2a, Nme5, Bcas2, Szt2, Tox2, Fuca1, Gga3, Myh6, Vill, Spef2, Ccz1, Znrf2, Rgp1, Ctxnd1, Dync2li1, Aldh9a1, Afap1l2, Rad1, Yjefn3, Stk10, Pnisr, Zfhx4, Dctn3, Pkp1,
Hexd, Pdlim1, Entpd2, Pcdhgb1, Slc39a11, Alx4, Lbhd1, Klhl11, Gata3, Map10, Drc3, Tpm3, Orc3, Sri, Slc52a2, Hmgn3, Plcl2, Tmem106c, Mmd, Tfe3, Uap1, Ass1, Ugdh, Ergic3, Cacng7,
Meis2, Hoxd3, Nol6, Reep3, Stx6, Ucp2, Psmc3ip, Htra1, Brinp3, Ppm1e, Dnai7, Prr16, Nhsl3, Zw10, Vwc2, SLC5A4, Tmem64, Gck, Anapc11, Sfi1, Rgl1, Gabra1, Ogfod3, Pyroxd1, Tmem67,
Mrpl10, Tspoap1, Gpr137, Snf8, Prickle3, Nr2f1, Pcdhb14, Cyfip2, Smc1b, Acd, Rfng, Vps25, Entrep1, Tfap2c, Sh3gl3, Morn4, Atrnl1, Vmp1, Lrrc10b, Stard3, Fsip1, Rsrc1, Bola1, Rab7b, Tnfaip8,
Hsd17b4, Cxcr4, Coro1b, Rcan2, Cfap184, METTL2A, Nrp2, Ift52, Smpd2, Tbc1d5, Nt5dc3, Cuzd1, Mrgpre, Gabre, Serpinf1, Irx1, Hoga1, Rspo3, Iqcb1, Rgs17, Hpf1, Mettl23, Tbk1, Npdc1, Tulp3,
Slfnl1, Sorcs1, Sfmbt2, Vsir, Rasd2, Trim39, Plpp2, Stxbp1, Vsnl1, Chka, Pced1b, Pced1a, Kcnc2, Ddx46, Gpr108, Tmed3, Abcc8, Rpp21, Fam216a, Alox5ap, Adap2, Ccdc146, Epha7, Nckap1, Lzts2,
Atf6b, Tmem267, Map3k7, Vti1a, Sema6b, Fam117b, Pex7, Sec14l1, Ubp1, Ndor1, Slc1a1, Celf4, Dnai1, Pycr1, Angpt4, Smoc2, Prkcb, Tmem128, Gnptg, Polr3f, Lyst, Shank3, Cnksr3, Ctps2, Gstk1,
Zmat4, Vcpip1, Mfsd1, Aco1, Cript, Fhod1, Atp1a1, Pdpn, Spp1, Dok1, Rce1, Socs2, Ssh3, Pik3cd, Srpx, Slc25a1, Ace, Mpp7, Lrig1, Clcn7, Arl6, Mgat5, Prdm16, Cfap36, Emx2,
Tspan4, Wipf2, Pknox2, Ccdc107, Slc7a2, Ift22, Adam22, Ido2, Atp6v0b, Irak1bp1, Prox1, Cd82, Ip6k1, Plin2, Ift38, Nkd1, Tmem35b, Myo18b, Crebl2, Tmem123, Snap91, Coa3, Ank, Gpm6b, Cib1,
Alg10, Acvr2a, Blmh, Mims2, Sh3tc2, Mdc1, Ankrd16, Tubg1, Pkdrej, Adi1, Glrx2, Cadm4, Fbxl4, Hoxd8, Meioc, Krt10, Ascc1, Efhd2, Mgmt, Aspg, Adcyap1r1, Gabrg2, Caps2, Atxn7l3, Ephx1,
Ubxn2b, Spry2, Ttc17, Kcnab2, Hexb, Ube2ql1, Fetub, Ptgds, Ten1, Pex11a, Adra1b, Calml3, Kdsr, Thada, Clic3, Ikzf1, Shank1, Arfip2, Srbd1, Plbd2, Crlf2, Kctd2, Tmem107, Slc35a1, Gins4,
Mosmo, Bid, Pla1a, Cacul1, Slc35e3, Fam117a, Emilin1, Oplah, Ilf2, Retreg2, Uggt1, Amigo2, Sfxn2, Sfrp2, Ets1, Terb1, Pogk, Bbs2, Def6, Mettl4, Nphp3, Sec14l2, Odf2l, Decr1, Slc15a2,
Atp6v0d2, Mtln, Fmnl2, Itprid2, Cdk10, Ccdc39, Leng8, Baiap2, Prxl2a, F2r, Rcl1, Cpne9, Aldh3a1, Api5, Trappc12, Trh, Me3, Nkain2, Eogt, Zbtb7c, Dll1, Tmeff1, Ube2r2, Ift57, Scrn1,
Hoxd4, Barx2, Ift70b, Spink4, Rragd, Aldh1l2, Tmem216, Ahi1, Pcdh15, Rfc2, Snd1, Rtl3, Unc5c, Tmem132b, Thbs2, Cant1, Rhoj, Plpp1, Eid2b, Pigo, Eftud2, Itm2b, Rab2a, Cep162, Rbm12b1,
Siae, Myo15b, Pax3, Ankrd45, Smu1, Selp, Enkd1, Cxcl12, Anxa1, Scg5, Aida, Mab21l3, Manba, Ccdc163, Ift81, Atp2a2, Ncf1, Gnaz, Mgp, Atp1a3, Dtx3, Chrnd, Svip, Nqo1, Arhgef33,
Zkscan8, Tmem19, Dnah2, Samd12, Ccdc159, Ctns, Ajm1, Dcaf12, Myh7b, Med28, Cdk20, Ripk2, Sdcbp, Kcnmb4, Kcnk2, Copz1, G6pdx, Zbtb34, Spmip7, Gal3st3, Morn2, Arpc5, Rab36, Ppip5k2, Sash1,
Klk12, Ccnd2, P2ry14, Atp6v1a, Sdccag8, Gdf5, Dscaml1, Sim2, Rad9b, Slc44a4, Kif3b, Hoxd9, Lrrc49, Garin3, Shb, Drc2, Adam33, Ebf4, Ndn, Col6a1, Smim14, Spock1, Pierce1, Pcdh17, Tbx4,
Recql5, Sp2, Fads6, Usp6nl, Rnf145, Mgst2, Eml1, Mmp19, Npr2, Dtnb, Zc3h10, Nt5c, Slc52a3, Brinp1, Ccdc87, Ncbp1, Osbpl6, Kif9, Faxc, Emd, Arhgap17, Nhp2, Colec12, Cd200, Mettl27,
Specc1, Agrn, Med7, Tbp, Engase, Jak2, Nelfe, Lrpap1, Ano1, Map9, Evpl, Itgam, B4galt1, Lamb3, Cryzl1, Six2, Hip1r, Trmo, Ttc7, Ptpra, Sel1l, Zfp217, Krt80, Tdrd9, Slc35g2,
Glmp, Bbs1, Uba5, Smchd1, Padi4, Bpifc, Zfc3h1, Tcf7l2, Cpt1a, Ift80, Tram1l1, Hsd17b11, Sirt7, Gata2, Pth1r, Sf3b3, Mbd6, Slc7a5, Slc6a9, Slc9b2, Izumo4, Chst8, Gpr155, Tmem176a, Comp,
Dalrd3, Mapre2, Dzank1, Ccdc181, Tbc1d2b, Bpnt2, Col25a1, Tmem120a, Cd63, Zbtb5, Clca2
